Gene set: DVL2
Species: Homo sapiens
Database: Harmonizome dataset CM4AI KOLF21J CRISPRi Gene Perturbation Atlas
Description: dishevelled segment polarity protein 2. This gene encodes a member of the dishevelled (dsh) protein family. The vertebrate dsh proteins have approximately 40% amino acid sequence similarity with Drosophila dsh. This gene encodes a 90-kD protein that undergoes posttranslational phosphorylation to form a 95-kD cytoplasmic protein, which may play a role in the signal transduction pathway mediated by multiple Wnt proteins. The mechanisms of dishevelled function in Wnt signaling are likely to be conserved among metazoans. [provided by RefSeq, Jul 2008] (NCBI Entrez Gene Database, 1856)
Set type: gene perturbation
Association: gene-gene perturbation associations by differential expression of gene A following perturbation of gene B
Measurement: gene expression by RNA-seq

Increased expression (246):
GPR75 WNT3A PEAR1 C8orf48 PROB1 QRFPR OR2AG1 CSTL1 SULT1A3 ASB12 NFAM1 SLC35G5 CRB1 NXPH4 SIX3 FOLR1 RASL10A TXLNB SLC6A4 GIP HPCAL4 IZUMO3 SERPINA12 PLIN1 C19orf38
REN GFI1 MMP20 CORO6 TRPC5OS LGALS4 MYO1A ASGR2 GSTT2 HIC1 GPAT2 BOLA2 SOWAHB C8orf74 ZBTB33 THRSP CXCL1 CYP4F12 ZNF556 GNAT2 GNAT3 PDYN SMIM5 KCNE2 PRSS36
RNASE6 LRTM3 CPHXL2 VSIR STING1 GIPC3 PTH1R GBP3 KY ROPN1L SPEM1 DNAAF1 SMIM38 GK3 DNAAF8 SPATA31G1 TEKTL1 SPATA31F1 NOTCH2NLB SPAAR RHEX SMIM43 CIBAR2 PCARE CALHM5
PKD2L1 FOXN4 ASB4 SLC9A3 GHRHR MIP MYH15 BHLHA9 DPP10 CATSPER3 C3orf80 RHOXF2 SCARA5 C1QL3 CDSN S100B TSPAN8 TSPAN1 CLEC6A DYNAP IL16 PXDC1 GPR85 UTS2 CNTFR
GLIPR1L2 NTRK1 GRM6 TFAP2A TRADD NIPAL4 NPHS2 PSKH2 MAB21L1 EMP1 TBXA2R P2RY13 MS4A8 RGCC CAMK2A ANKRD63 GSC2 MRLN RGS11 OR56A1 SUPT20HL1 CTAGE15 POF1B BTNL8 OR9A2
CXCR4 SPATA31E1 C8orf89 FBXO47 LRRC25 CAPSL GFY PHYH SERPINB5 HPGDS CCNA1 C1orf185 EOMES TRIML1 IP6K3 TSPYL6 SIGLEC15 UNC5CL TBX1 TBX2 SPEF1 OCM CRYBA1 SULT1E1 ANKRD55
CLEC9A GDPD3 GOLGA8N MAEL PRSS57 ACSM5 ATP6V0D2 OR4D10 PTCRA NAP1L5 CD8B LAMP3 SHOX APOL1 FGF10 RNF224 HHIPL2 NUTM2B TGM3 PADI1 PCDHGB2 TMEM74B DSPP PITX3 APOA5
NUTM2A CACNG3 AOC1 ADAM20 TCN1 PPP1R3G ROR1 POTEI NGLY1 BTBD19 PCDHB12 GABRB1 PHAF1 CCDC177 LCP1 CLINT1 YIPF2 HAUS1 PPARD MCRIP1 SCAND3 PFKP DRC9 SLC35D1 CLDND1
ZNF691 SPRED2 MRPS25 YES1 HECTD1 TMEM86B RFPL2 SERPINE1 NFKBIL1 KIF3A MID1 DDX60L ADAMTS6 PTPMT1 ZNF695 CNTN5 SLC35A5 KCND1 ALX4 SGPL1 PIP5K1A ZFC3H1 PHOSPHO2 RBM6 SLC15A3
UCK2 CYP27C1 STT3B ARL6IP6 TRAPPC8 ST6GALNAC3 IL27RA RABEPK RAB5A ARFGAP2 ETFA GIGYF1 BCAM AKAP5 RBM14 MAPKAPK5 TSPO NBPF3 PHYHD1 NXT2 GRHL1

Decreased expression (118):
LDHD, HPR, CATSPERT, MEX3B, MROH5, GSTO2, HCRTR2, SYTL5, LCP2, FZD1, MFSD6L, PCP4L1, PLCZ1, DUSP9, KYNU, PRRG3, KLHL35, ZFP57, CPNE4, VIT, ARHGAP30, CD300A, TNC, MYCT1, ALPK2,
GAPDHS, TRIM72, CA7, RPL38, GRK7, ANGPTL6, BCL2L10, THBD, CD200R1, SLC31A2, GALNS, PTH2R, MOB3C, UBE2J2, PPIE, CCNP, GARIN6, TAFA3, PLET1, USP35, NPC1, CHTF18, VSTM5, LYPD1, GCNT1,
BEX3, GALNT12, COA8, CRY1, TINCR, C7orf25, H4C1, MAP3K21, CR1L, ZNF584, PLSCR1, SETDB1, SIT1, ALG3, BCAN, NECAB2, EIF5A, TMED8, CFAP144, BBOF1, POM121L2, ZEB1, ARHGAP11B, CFAP410, TMEM108,
TPH2, TEKT3, H2BC12, PTP4A3, RNFT1, LRFN5, ALKBH1, TMEM139, NLRC5, TFAP2E, GTF2IRD2, SPDYE16, POU6F1, CAPZB, PROCR, NKAIN3, MMP23B, NFIB, DDX27, CD40, FNDC4, TENT5A, LRSAM1, DOC2A, PTPRN,
PTGES, ACCS, TSLIG3A, RPL7A, BLOC1S3, PPP1CA, USP51, SLC19A2, SC5D, MSL2, PEX13, KBTBD8, USP24, PA2G4, UBE3C, LMAN2, YTHDF3, PRELID3A
